Organism: Mus musculus
Source: Enrichr library SysMyo Muscle Gene Sets
Set type: genes differentially expressed in disease samples or models against controls
Resource: http://sys-myo.rhcloud.com/

Down-regulated or lower (134):
- Abca8a (ATP-binding cassette, sub-family A member 8a)
- Actr3 (ARP3 actin-related protein 3)
- Afap1l1 (actin filament associated protein 1-like 1)
- Agpat2 (1-acylglycerol-3-phosphate O-acyltransferase 2)
- Alas1 (aminolevulinic acid synthase 1)
- Angpt1 (angiopoietin 1)
- Aplnr (apelin receptor)
- Apoe (apolipoprotein E)
- BC028528 (cDNA sequence BC028528)
- Bhlhb9 (basic helix-loop-helix domain containing, class B9)
- Bicc1 (BicC family RNA binding protein 1)
- Bmp10 (bone morphogenetic protein 10)
- Ca8 (carbonic anhydrase 8)
- Carns1 (carnosine synthase 1)
- Casp7 (caspase 7)
- Cav3 (caveolin 3)
- Ccnd2 (cyclin D2)
- Cd200 (CD200 molecule)
- Cd207 (CD207 antigen)
- Cdkn1c (cyclin dependent kinase inhibitor 1C)
- Cers4 (ceramide synthase 4)
- Chac1 (ChaC, cation transport regulator 1)
- Cish (cytokine inducible SH2-containing protein)
- Clec7a (C-type lectin domain family 7, member a)
- Col1a1 (collagen, type I, alpha 1)
- Col1a2 (collagen, type I, alpha 2)
- Col3a1 (collagen, type III, alpha 1)
- Col4a1 (collagen, type IV, alpha 1)
- Col4a2 (collagen, type IV, alpha 2)
- Col4a5 (collagen, type IV, alpha 5)
- Col5a2 (collagen, type V, alpha 2)
- Col6a1 (collagen, type VI, alpha 1)
- Colec11 (collectin sub-family member 11)
- Cst9 (cystatin 9)
- Ctsk (cathepsin K)
- Cyp26b1 (cytochrome P450, family 26, subfamily b, polypeptide 1)
- Dbp (D site albumin promoter binding protein)
- Dnmt3a (DNA methyltransferase 3A)
- Egflam (EGF-like, fibronectin type III and laminin G domains)
- Emilin2 (elastin microfibril interfacer 2)
- Hlf (HLF transcription factor, PAR bZIP family)
- Ephx1 (epoxide hydrolase 1, microsomal)
- Fbn1 (fibrillin 1)
- Fgf13 (fibroblast growth factor 13)
- Fgl2 (fibrinogen-like protein 2)
- Fign (fidgetin)
- Frem2 (Fras1 related extracellular matrix protein 2)
- Fstl1 (follistatin-like 1)
- Gadd45a (growth arrest and DNA-damage-inducible 45 alpha)
- Gask1b (golgi associated kinase 1B)
- Gm11451 (predicted gene 11451)
- Gmpr (guanosine monophosphate reductase)
- Gpr155 (G protein-coupled receptor 155)
- Gstt2 (glutathione S-transferase, theta 2)
- H19 (H19, imprinted maternally expressed transcript)
- H1f0 (H1.0 linker histone)
- H3f3b (H3.3 histone B)
- Hacd4 (3-hydroxyacyl-CoA dehydratase 4)
- Hamp (hepcidin antimicrobial peptide)
- Hmcn1 (hemicentin 1)
- Hsd17b7 (hydroxysteroid (17-beta) dehydrogenase 7)
- Igf1 (insulin-like growth factor 1)
- Igf2 (insulin-like growth factor 2)
- Igfbp3 (insulin-like growth factor binding protein 3)
- Igfbp7 (insulin-like growth factor binding protein 7)
- Iigp1 (interferon inducible GTPase 1)
- Inmt (indolethylamine N-methyltransferase)
- Irx3 (Iroquois related homeobox 3)
- Itm2a (integral membrane protein 2A)
- Jarid2 (jumonji and AT-rich interaction domain containing 2)
- Kcne1 (potassium voltage-gated channel, Isk-related subfamily, member 1)
- Kcnh2 (potassium voltage-gated channel, subfamily H (eag-related), member 2)
- Klf10 (Kruppel-like transcription factor 10)
- Klhl4 (kelch-like 4)
- Ky (kyphoscoliosis peptidase)
- Lclat1 (lysocardiolipin acyltransferase 1)
- Lrat (lecithin-retinol acyltransferase (phosphatidylcholine-retinol-O-acyltransferase))
- Lrrc3b (leucine rich repeat containing 3B)
- Lum (lumican)
- Magi3 (membrane associated guanylate kinase, WW and PDZ domain containing 3)
- Marcks (myristoylated alanine rich protein kinase C substrate)
- Mlf1 (myeloid leukemia factor 1)
- Mmp2 (matrix metallopeptidase 2)
- Mrc1 (mannose receptor, C type 1)
- Mtss1 (MTSS I-BAR domain containing 1)
- Mtus2 (microtubule associated tumor suppressor candidate 2)
- Mylk4 (myosin light chain kinase family, member 4)
- Ndn (necdin, MAGE family member)
- Ndrg4 (N-myc downstream regulated gene 4)
- Nnt (nicotinamide nucleotide transhydrogenase)
- Nr3c2 (nuclear receptor subfamily 3, group C, member 2)
- Nrep (neuronal regeneration related protein)
- Nrp1 (neuropilin 1)
- Pcdh17 (protocadherin 17)
- Pcolce2 (procollagen C-endopeptidase enhancer 2)
- Pdcd4 (programmed cell death 4)
- Pdgfrb (platelet derived growth factor receptor, beta polypeptide)
- Pdp2 (pyruvate dehydrogenase phosphatase catalytic subunit 2)
- Phlda1 (pleckstrin homology like domain, family A, member 1)
- Pirt (phosphoinositide-interacting regulator of transient receptor potential channels)
- Postn (periostin, osteoblast specific factor)
- Ppic (peptidylprolyl isomerase C)
- Pxdn (peroxidasin)
- Rapgef5 (Rap guanine nucleotide exchange factor (GEF) 5)
- Rnf207 (ring finger protein 207)
- Rrad (Ras-related associated with diabetes)
- Selenop (selenoprotein P)
- Sh3rf2 (SH3 domain containing ring finger 2)
- Slc26a6 (solute carrier family 26, member 6)
- Slc38a1 (solute carrier family 38, member 1)
- Smim5 (small integral membrane protein 5)
- Smtnl2 (smoothelin-like 2)
- Sox4 (SRY (sex determining region Y)-box 4)
- Sparc (secreted acidic cysteine rich glycoprotein)
- Srebf1 (sterol regulatory element binding transcription factor 1)
- Stard8 (StAR related lipid transfer domain containing 8)
- Tcap (titin-cap)
- Tceal8 (transcription elongation factor A (SII)-like 8)
- Tcf15 (transcription factor 15)
- Tet1 (tet methylcytosine dioxygenase 1)
- Tfrc (transferrin receptor)
- Tm4sf1 (transmembrane 4 superfamily member 1)
- Tmem35a (transmembrane protein 35A)
- Tmem86a (transmembrane protein 86A)
- Tmem88 (transmembrane protein 88)
- Tmx1 (thioredoxin-related transmembrane protein 1)
- Tspan4 (tetraspanin 4)
- Txnip (thioredoxin interacting protein)
- Ucp3 (uncoupling protein 3 (mitochondrial, proton carrier))
- Vegfc (vascular endothelial growth factor C)
- Wdfy1 (WD repeat and FYVE domain containing 1)
- Zfp386 (zinc finger protein 386 (Kruppel-like))
- Zfp799 (zinc finger protein 799)
- Zfp810 (zinc finger protein 810)

Gene set: MGS940 Murine age8wk heart GRK Inhibited v WT GSE42753
Study: GSE42753
